Pentoxifylline_A-172
Homo sapiens, Harmonizome dataset Tahoe Therapeutics Tahoe 100M Perturbation Atlas

Pentoxifylline perturbation in A-172 cell line (Tahoe Therapeutics)

Set type: drug perturbation
Association: gene-drug perturbation associations by differential expression of gene following drug perturbation
Measurement: gene expression by RNA-seq

Increased expression (100):
- DCBLD2 (discoidin, CUB and LCCL domain containing 2)
- FBN1 (fibrillin 1)
- COL3A1 (collagen type III alpha 1 chain)
- FTH1 (ferritin heavy chain 1)
- COL1A2 (collagen type I alpha 2 chain)
- PLAT (plasminogen activator, tissue type)
- LOXL2 (lysyl oxidase like 2)
- THBS2 (thrombospondin 2)
- UBC (ubiquitin C)
- MT2A (metallothionein 2A)
- SERPINE1 (serpin family E member 1)
- SEPTIN9 (septin 9)
- LOX (lysyl oxidase)
- C1D (C1D nuclear receptor corepressor)
- APP (amyloid beta precursor protein)
- OGA (O-GlcNAcase)
- STC1 (stanniocalcin 1)
- PSD3 (pleckstrin and Sec7 domain containing 3)
- NHS (NHS actin remodeling regulator)
- MT1X (metallothionein 1X)
- FLNB (filamin B)
- DPYSL3 (dihydropyrimidinase like 3)
- SDC4 (syndecan 4)
- LENG8 (leukocyte receptor cluster member 8)
- ATP13A3 (ATPase 13A3)
- SLC22A23 (solute carrier family 22 member 23)
- COL5A1 (collagen type V alpha 1 chain)
- NFE2L1 (NFE2 like bZIP transcription factor 1)
- ANKRD36 (ankyrin repeat domain 36)
- GPC6 (glypican 6)
- NCOR2 (nuclear receptor corepressor 2)
- KCNMA1 (potassium calcium-activated channel subfamily M alpha 1)
- RBM25 (RNA binding motif protein 25)
- DHRSX (dehydrogenase/reductase X-linked)
- LAMA5 (laminin subunit alpha 5)
- DENND5A (DENN domain containing 5A)
- FNDC3B (fibronectin type III domain containing 3B)
- TMOD1 (tropomodulin 1)
- WDFY1 (WD repeat and FYVE domain containing 1)
- COL7A1 (collagen type VII alpha 1 chain)
- FAM219A (family with sequence similarity 219 member A)
- SERPINE2 (serpin family E member 2)
- SLC6A6 (solute carrier family 6 member 6)
- WWTR1 (WW domain containing transcription regulator 1)
- PPFIBP1 (PPFIB scaffold protein 1)
- AUTS2 (activator of transcription and developmental regulator AUTS2)
- YEATS2 (YEATS domain containing 2)
- RHOBTB3 (Rho related BTB domain containing 3)
- SOD2 (superoxide dismutase 2)
- TNIP1 (TNFAIP3 interacting protein 1)
- NAV2 (neuron navigator 2)
- CD44 (CD44 molecule (IN blood group))
- MTSS1 (MTSS I-BAR domain containing 1)
- HUWE1 (HECT, UBA and WWE domain containing E3 ubiquitin protein ligase 1)
- ANKRD36C (ankyrin repeat domain 36C)
- GLIS3 (GLIS family zinc finger 3)
- VPS13C (vacuolar protein sorting 13 homolog C)
- IQSEC1 (IQ motif and Sec7 domain ArfGEF 1)
- RHBDF2 (rhomboid 5 homolog 2)
- BNIP3L (BCL2 interacting protein 3 like)
- TAPBP (TAP binding protein)
- SLC25A37 (solute carrier family 25 member 37)
- DLGAP4 (DLG associated protein 4)
- SBF2 (SET binding factor 2)
- DSCAM (DS cell adhesion molecule)
- DAB2 (DAB adaptor protein 2)
- ADAM19 (ADAM metallopeptidase domain 19)
- SCD (stearoyl-CoA desaturase)
- STK10 (serine/threonine kinase 10)
- MYO9B (myosin IXB)
- CMIP (c-Maf inducing protein)
- ZBTB20 (zinc finger and BTB domain containing 20)
- SVIL (supervillin)
- PRKCSH (PRKCSH beta subunit of glucosidase II)
- PDXK (pyridoxal kinase)
- COL6A2 (collagen type VI alpha 2 chain)
- SH3BP2 (SH3 domain binding protein 2)
- COL5A2 (collagen type V alpha 2 chain)
- POLR2A (RNA polymerase II subunit A)
- TRPM7 (transient receptor potential cation channel subfamily M member 7)
- SPTAN1 (spectrin alpha, non-erythrocytic 1)
- ATP2B4 (ATPase plasma membrane Ca2+ transporting 4)
- FRMD5 (FERM domain containing 5)
- AGRN (agrin)
- TRIM56 (tripartite motif containing 56)
- CTNND1 (catenin delta 1)
- AVL9 (AVL9 cell migration associated)
- DPYSL2 (dihydropyrimidinase like 2)
- SIPA1L3 (signal induced proliferation associated 1 like 3)
- FLNA (filamin A)
- IGF2R (insulin like growth factor 2 receptor)
- RASA2 (RAS p21 protein activator 2)
- GLS2 (glutaminase 2)
- NAV1 (neuron navigator 1)
- AFDN (afadin, adherens junction formation factor)
- HLA-E (major histocompatibility complex, class I, E)
- HIP1 (huntingtin interacting protein 1)
- SMG6 (SMG6 nonsense mediated mRNA decay factor)
- FNIP1 (folliculin interacting protein 1)
- PHLDA1 (pleckstrin homology like domain family A member 1)

Decreased expression (100):
VIM, IGFBP3, GAPDH, AKAP12, HSPA5, MAP1B, TMSB10, CDH13, ADAMTS6, POTEF, HSP90B1, S100A10, TPM4, IFIT2, KCNQ5, CSTB, IFIT3, FN1, HSP90AA1, ABI3BP, SUCNR1, B2M, ZFP36L1, HSP90AB1, ABL2,
SPARC, PDIA3, CALR, EGFR, CANX, CCND1, CENPF, NDRG1, S100A6, SAMD9, ACTG1, P4HB, ASPH, SEPTIN7, GBE1, HSPB1, DIRAS3, LDHA, ZC3HAV1, PTMA, PFN1, MACF1, SLC38A1, MSI2, FSTL1,
RIGI, IFITM3, LMNA, SORBS2, SQSTM1, LRRC17, FLT1, TRIO, CACNA2D3, RPL35A, TPM1, ANKRD11, TAGLN2, LRRFIP1, SLC39A11, TAX1BP1, RTN4, RSAD2, PDIA6, SPDL1, GOLGB1, ARPC2, RPS6, ENO1, FNDC3A,
PTPN14, LGALS1, PBX3, GARS1, RPS19, SP100, IL7R, GOLGA4, MBNL1, PPIB, RAB7A, RPL28, DCLK2, ISG15, FTL, C12orf75, INSIG1, ANXA1, TMSB4X, RPS6KA2, CDC42EP3, DKK1, PLXNA2, HILPDA, VDAC1
